Top 20 Fetal Replicating Neuronal Progenitor-Enriched Genes PMID26060301
Mus musculus, Enrichr library HDSigDB Mouse 2021

Study: PMID:26060301
Set type: gene signatures collected for Huntington's disease research
Resource: https://www.hdinhd.org/

Genes (21):
Adra2a, Bcl11a, Dcx, Dpysl3, Mex3a, Mn1, Neurod2, Neurod6, Nnat, Notch1, Nrep, Satb2, Sla, Sox11, Sox4, Srgap1, Stmn2, Tmsb10, Tmsb15a, Tuba1a, Tuba1b
